CPC014 VCAP 6H-s1042-10.0
Homo sapiens, Enrichr library LINCS L1000 Chem Pert

Set type: genes differentially expressed after treatment with a drug or compound
Resource: https://clue.io/

Up-regulated or higher (30):
- ALOX5AP (arachidonate 5-lipoxygenase activating protein)
- APOE (apolipoprotein E)
- CLPX (caseinolytic mitochondrial matrix peptidase chaperone subunit X)
- CASQ2 (calsequestrin 2)
- HUS1 (HUS1 checkpoint clamp component)
- CA12 (carbonic anhydrase 12)
- ATN1 (atrophin 1)
- CACNG5 (calcium voltage-gated channel auxiliary subunit gamma 5)
- ALDH1A3 (aldehyde dehydrogenase 1 family member A3)
- EIF4G3 (eukaryotic translation initiation factor 4 gamma 3)
- PLEKHH3 (pleckstrin homology, MyTH4 and FERM domain containing H3)
- CCKBR (cholecystokinin B receptor)
- RSU1 (Ras suppressor protein 1)
- IDH3A (isocitrate dehydrogenase (NAD(+)) 3 catalytic subunit alpha)
- ABL1 (ABL proto-oncogene 1, non-receptor tyrosine kinase)
- AKR1A1 (aldo-keto reductase family 1 member A1)
- CA14 (carbonic anhydrase 14)
- AFM (afamin)
- AKIRIN2-AS1
- AKR1C3 (aldo-keto reductase family 1 member C3)
- NOTCH1 (notch receptor 1)
- OGFOD1 (2-oxoglutarate and iron dependent oxygenase domain containing 1)
- AAGAB (alpha and gamma adaptin binding protein)
- NAXD (NAD(P)HX dehydratase)
- FRMPD1 (FERM and PDZ domain containing 1)
- KHDRBS3 (KH RNA binding domain containing, signal transduction associated 3)
- ARHGAP28 (Rho GTPase activating protein 28)
- PAGR1 (PAXIP1 associated glutamate rich protein 1)
- PRY (PTPN13 like Y-linked)
- CFAP45 (cilia and flagella associated protein 45)

Down-regulated or lower (25):
- BLCAP (BLCAP apoptosis inducing factor)
- RRN3 (RNA polymerase I transcription factor RRN3)
- TIMM17B (translocase of inner mitochondrial membrane 17B)
- DSN1 (DSN1 component of MIS12 kinetochore complex)
- FKBP4 (FKBP prolyl isomerase 4)
- DPY19L2P2 (DPY19L2 pseudogene 2)
- CCNC (cyclin C)
- EED (embryonic ectoderm development)
- DNPH1 (2'-deoxynucleoside 5'-phosphate N-hydrolase 1)
- ICAM3 (intercellular adhesion molecule 3)
- SLC29A1 (solute carrier family 29 member 1 (Augustine blood group))
- KNOP1 (lysine rich nucleolar protein 1)
- ATP2C1 (ATPase secretory pathway Ca2+ transporting 1)
- PSMG1 (proteasome assembly chaperone 1)
- AMH (anti-Mullerian hormone)
- SMYD3 (SET and MYND domain containing 3)
- DNASE2 (deoxyribonuclease 2, lysosomal)
- TIMM9 (translocase of inner mitochondrial membrane 9)
- HLA-DRA (major histocompatibility complex, class II, DR alpha)
- COPS8 (COP9 signalosome subunit 8)
- GDI2 (GDP dissociation inhibitor 2)
- ATP8B4 (ATPase phospholipid transporting 8B4 (putative))
- DKC1 (dyskerin pseudouridine synthase 1)
- ITSN1 (intersectin 1)
- RIMS2 (regulating synaptic membrane exocytosis 2)
